# THAP12

Organism: Homo sapiens
Source: Harmonizome dataset CM4AI KOLF21J CRISPRi Gene Perturbation Atlas
Set type: gene perturbation
Association: gene-gene perturbation associations by differential expression of gene A following perturbation of gene B
Measurement: gene expression by RNA-seq

THAP domain containing 12 (NCBI Entrez Gene Database, 5612)

Increased expression (317):
GNLY PBOV1 ADAD2 AP2S1 CYP4F12 SFTPB SNPH TNFRSF9 C3orf22 SMIM5 CD68 STX7 GNRHR SCNN1G XCL2 PRR23C NANOS3 TMEM176A TXNDC8 TEX13B MAGEA9 GFRA4 RASSF10 CLEC19A GJB5
CSMD3 LILRB5 HBZ TREML2 FGF5 CTAG2 HOXB3 DSPP CD34 PITX1 PRG2 ICAM2 RP1 IL37 GPRC5D IFITM10 SGCA ARSH IL2RA VSX1 TAS2R13 MPL GYS2 CRYAA KCNU1
GPAT2 STEAP4 NWD2 EPHB3 NR4A3 ZPLD1 TMEM276-ZFTRAF1 C20orf202 ABCC12 ZNF446 TSPAN1 SELL TBX10 ABCA9 OSTN PCDHGC5 GPR83 LRRC72 TIMD4 TAF9B MYH1 FAM90A11 LOC124903372 POU2AF2 STPG3
SPDYE9 GUCY1A1 TOMT FAM240B GBP4 ZNF726 OR10H5 ZAR1 ALG10B SAA4 FOXD1 OR5H1 ELAVL4 KLF17 FAM153A SLC22A10 SYCP2 FAM90A26 NKAPL CHADL CARD16 NPPB CCIN KLHL33 ATP2B3
CCR3 ZNF257 MYH15 GZMK GZMA ZIC4 GOLGA7B CBLN2 CD79A OLAH CLDN5 IGFL2 FCAR GSTT2B FOXE3 ISL1 OR3A1 P2RX6 FBXO40 CIDEA EPGN ZMYND10 KLK7 SLC36A3 VAV1
OR14J1 GPR62 SLC6A20 HIGD2B TBC1D21 ZP2 BLID KCNS2 BTNL3 OR9A4 CLRN1 CXCR4 KLF2 GAGE10 GML TMEM132E GLT1D1 NPHS2 FNDC9 A3GALT2 CPA4 APOC4 IFNL4 CD28 GLTPD2
EOMES CLIC5 FGF10 GLT6D1 CYP2C19 LRRC74B SLC17A2 DUOXA1 CHAT GBX2 IL10RA MT1A FOXS1 AMER3 NLRP14 TRIML1 FUT3 OR13G1 PATZ1 FZD2 ACAD11 TAGLN GOLGA6L9 SERPINB1 MDM2
LDHA MT2A TMEM62 DHRSX CHODL RPS2 PORCN MMP3 EFCAB10 FBXO41 KIAA0825 SLC30A7 RPL28 CLPTM1L GTF2B KDM7A MECR STX10 RTN4RL2 PENK NLRC3 DCAF12L2 ARL16 SLC17A6 CDKN2A
GABRR2 KRTAP5-11 CX3CL1 SNRPD3 BRF1 OSGIN2 PINLYP SUMO2 CRYBA4 STX12 FLCN ZMYND19 KNSTRN C1orf35 SLC4A9 DGKD COX4I1 RPS14 CPEB1 PRKAR2B PLCB4 AGO2 GOSR2 ZC3H10 CEBPG
HMOX1 ZNF773 MED9 PLPP2 MYL9 CLDND2 GOLM2 TMOD4 FABP3 SLC22A16 PCGF5 RPS20 MFGE8 CFAP20 ARCN1 IER3 LCLAT1 UTRN RPLP2 METTL25 FTL ATP10B SNRNP48 RPL26 ATP9B
ARL2BP ERI1 ANO7 SPHK2 ZNF273 ADGRG5 ZNF776 ABHD17A MLLT1 PLXNC1 MORC4 UBTD1 EDEM3 TRIM27 TIGD6 TMEM232 KANTR TNFRSF10B IGF1R AK8 PTAFR UBP1 GARS1 RELB ZBTB8A
SMIM13 PHLDB1 SNAP23 SLC7A6OS CCHCR1 RAPH1 NPC1 TRMT2A RPS27A CACFD1 NDUFB9 DDX55 RPL13 PTK2 ZRANB3 DNAJC1 NME1 EXOC3L2 ZNF343 ING4 GABARAPL1 AZI2 CEACAM19 ZIM3 NCCRP1
MEIKIN PUS7 CHCHD7 EPS8L2 CPSF3 CREB5 CPLX1 WARS2 MVB12A SKIL FDXR GSK3A DNAJB1 RPL17 ENHO PITHD1 RALGAPA1

Decreased expression (166):
CA6 SLFN12L MAGEB17 MROH5 CASS4 PMP2 HTR3E FNDC1 IMPG2 CXCR5 HSPA1L QDPR SLC6A1 PPP2CB LAMP5 ZBTB42 PGAM4 CELF6 KNG1 SETSIP RNF39 GAD1 PSCA DRC11 IL34
C7orf57 SLC2A5 REX1BD RAMACL AMH TBXT SCNN1B PTPN23 TEX22 LOC124903233 AAAS ADAP1 MTA2 PKN3 DPP8 SSRP1 THAP12 DEF8 PCBP2 AGFG1 CLU C7orf78 PABPC4 MDM4 XTBD1
ARMC3 SOCS2 PLEKHH1 RNF115 MAPK14 SPEF2 MRPL16 PGRMC1 CIZ1 CHIC1 STK25 EEF1AKMT2 MRPL23 ZNF22 TRAF3IP3 TRAF6 MBD4 KDM1A SLC5A4 AHCY DDX51 NDUFAF4 FKBP9 SLC48A1 GTF2A2
FHIP2B ARHGEF17 SEM1 PRSS12 BOLA3 TRIOBP EWSR1 KLHL5 NAT1 DUSP6 SLC39A7 CFAP90 RGS5 TAMM41 PLN AIFM1 ARMC12 CMKLR2 NT5E MOGAT3 ROBO1 BMS1 PBX1 MVK JPT2
KLF5 RHOQ NTMT2 ATF6 SMIM8 CNMD R3HDM4 NKIRAS2 GOT2 TEX261 NGFR ZNF75D TEKT3 ACTR3C SLC8A2 CALB2 PTGES2 CHRNB1 KDM3B HAUS7 ZNF529 MYL6B SPAG5 BUD31 SPDYE1
ABCG1 TUBB ZSCAN12 PAIP1 ZNF212 RACGAP1 RBAK PLCH1 MEST PDE3B FGFR2 WBP1 MYRIP GTF3C5 ZNF763 ZNF622 RBM19 SC5D SGK3 PSME3 SAAL1 TTC5 SFRP1 MATN2 ZNF300
TOM1L1 TCEAL8 EPHA3 APOBEC3B ZNF445 NCR3LG1 CYB5A TRIM3 MGRN1 PPP2R5B ACSL4 NPRL3 GSDME UQCC1 NUDT10 H2AC20
